Experiment: ZFPM2 KO MOUSE GSE15078 CREEDSID GENE 179 UP
Species: Mus musculus (genes given as human orthologs)
Database: ChEA3 benchmark signatures
Content: genes that go up after a single transcription factor is knocked out, knocked down or overexpressed (GEO study)

Genes (184):
ABCA4, ACTA1, ADAM32, ADH7, ANKEF1, ANKRD34B, ANKRD55, ANKRD7, ANO3, APELA, APOF, AQP6, AREG, ARSJ, BARHL2, BCO2, BHLHE23, BMP7, BPIFC, BST1, BUB1B, C1QTNF3, CABP1, CABP7, CASP14,
CASQ1, CATSPERT, CCDC17, CCDC70, CCN4, CD207, CD24, CD300LB, CDC7, CENPI, CEP72, CERS3, CFAP144P1, CFAP70, CHL1, CLCA2, CLCA3P, CLDN8, CLEC16A, CLEC5A, CLIC6, COL14A1, COL9A3, CPZ, CRH,
CYP17A1, DAZL, DDX43, DMKN, DNAAF6, DUSP26, DYNC1I1, EGR2, ERBB4, ESCO2, EVI2A, EXOSC6, F11, FABP7, FAM110C, FBXO2, FRAS1, FRMD3, FSHB, GABRB2, GALR2, GAS2L3, GJA8, GJB5, GJE1,
GLIPR1L2, GPC5, GPR15, GRK1, GRP, GUCA2A, GYPA, HASPIN, HCAR1, HEMGN, HMGB4, HNF4G, HSD3B1, HTR1F, HYAL6P, IL3, IL7, JAKMIP2, KCNE1, KCNG1, KCNJ14, KCNK12, KIF14, KIF2B, KLK4,
KRT18, KRT2, KRT80, LAMA1, LKAAEAR1, LRP1B, LRRTM4, LUZP2, MEI4, MRGBP, MYBPC2, MYH7, MYL7, MYL9, NALF1, NANOG, NEFM, NKPD1, NKX6-2, NPHS2, NPPB, NRG1, P3H2, PAK5, PAQR6,
PCDH20, PGAP1, PHKA1, PIH1D2, PLCL1, PLPPR5, PRDM14, PRG3, RAB31, RAB3B, RAD51C, RD3, REG3G, RGS13, RIPPLY2, RMST, S100G, SACK1E, SDR16C6P, SERPINA7, SGPP2, SHOX2, SIGLEC5, SIX6, SKA1,
SKAP1, SLC12A8, SLC16A8, SLC22A1, SLC24A2, SLC39A12, SLC6A14, SNTB1, SPINK4, SPP2, SPTLC3, SRY, SYNPR, TAS1R1, TBR1, TCHH, TCHHL1, TFAP2E, TFCP2L1, THSD7B, TLL1, TM6SF1, TMEM200C, TMPRSS11E, TMPRSS13,
TNFSF14, TNNI1, TNR, TRIM40, TTR, TUBB2B, UGT2A3, VWC2L, VWCE
